SIT1
Homo sapiens, Harmonizome dataset CM4AI KOLF21J CRISPRi Gene Perturbation Atlas

signaling threshold regulating transmembrane adaptor 1.  (NCBI Entrez Gene Database, 27240)

Set type: gene perturbation
Association: gene-gene perturbation associations by differential expression of gene A following perturbation of gene B
Measurement: gene expression by RNA-seq

Increased expression (237):
SLA2 GPHA2 PCDHB14 FOSB CNTFR DUSP9 MBLAC1 SYTL5 ASB2 SLC5A8 SERPINA5 MIA ARHGAP15 DHRSX BARX1 CCNI2 RPH3A MAGEL2 C1orf146 SLC36A2 ZNF804B CSP2 UNC13C SLC26A3 UPB1
ZNF467 GLYAT KNG1 PDIA2 BSND CYP2A13 PPBP CYP2E1 TNNI1 PCDHB9 PGAM2 NOD2 OR2AG1 TPSD1 PARP10 DPPA3 S100A2 GNRH2 BMP3 PRR29 NMUR2 TLDC2 KCNIP3 FLACC1 DRP2
PAX6 FAM90A1 CSMD3 GABRA6 GABRA4 ASPA GIMAP4 ABCG4 CSTL1 GOLGA6L25 CES4A ST6GALNAC2 CAPN9 RHCE OR2T8 SLC2A2 KCND3 REP15 PHF24 PNMA8B H3-5 LY6S-AS1 NHERF4 PRRT1B CIMAP1B
H2BW2 DEUP1 CATSPERZ VXN NDP LRRC73 STARD6 WNT11 ZNF99 SLC22A10 P2RY2 PLVAP FAM187B HMGCLL1 DNAJC5G GAPDHS CD48 LDHAL6A BLNK VCX3B CELA2A CDKN2C MIP ZNF575 TMEM235
ULBP3 CARD18 DCST1 PRSS55 SERPINB12 GRK1 DEFB107B CXCR5 S100Z GCOM1 ZNF784 EMP1 CGB2 ERICH4 ZSCAN4 KRTAP5-11 TRIM50 GPR50 MORC1 APOB VAX2 ZNF365 SPTBN5 NACA2 DMRTB1
FAM209B IL1B TEX19 CTSK CDH26 NAT2 GLIPR1 GPR149 SERPINB5 PCDHAC2 TMEM255A GJC2 CTSS INCA1 PNLIP P2RX2 CATIP EPGN TTC16 ITGA11 CRYBA1 EPHA5 KIFC2 KLC3 FCER1G
WDFY2 IRX5 PSMA8 WNT5A FOXG1 ZNF534 SLC5A5 RNF222 CCDC178 DMRTC1 CD80 USP17L1 NUTM2B ADAM29 SPDYE2B IRX4 TAS2R46 IL37 MAPK8IP2 ALOX15B SUN3 ZNF404 TMEM86B NUAK2 ATXN2L
SLC3A1 TMEM121B CELSR3 GPC2 METTL15 TRIM27 RWDD3 DUSP26 MTREX RPE ABCA9 EMILIN3 HNRNPA1L2 PRSS21 PLCD1 RIN1 CRYAB ACSBG1 MAP1B CTR9 TSPEAR SEMA6B CLIP1 PRSS48 MBLAC2
REST LHCGR LARP1B MED14 KIAA0232 DNAJA2 CHTOP TOP2B LARP6 DNAJC12 SLC22A4 ABHD12B TBCK SLC7A10 SLC25A29 SLC25A26 ACER2 ADARB2 ARFIP1 MECR SLC12A2 PRPF40B FOXN3 NDUFAB1 TANK
ITPRIPL2 S100A4 MED12L ZNF668 DIS3L CMSS1 MIOS DPYD TRPS1 SLC38A5 ZNF260 LSM5

Decreased expression (100):
ULK3, ERI2, TGFBR3L, ZNF276, KBTBD7, ZNF546, ESPL1, TMEM140, RHBG, C22orf23, CERS4, HHIPL1, CAPS, UCP3, PROKR1, CX3CL1, GGN, KCNJ2, MMP26, SP6, CA1, EPHX4, SOX4, CPHXL, FNDC11,
ELFN2, ZNF524, ZNF222, IQUB, ZNG1F, FOXI3, SLC9A2, TLR5, CYP3A7, TNFRSF1B, CLDN5, SCARA5, TGM2, FRMPD1, NOS2, TICAM1, ADRA2B, ACSS1, SHOX, CCDC175, LRRC26, HLA-DOB, ABCG8, SPATA45, ITLN2,
ARRDC3, SLC2A6, RCN3, CLDN1, FBXO43, CBX7, INO80E, CRB2, RND1, OVOL2, ZCCHC14, ZNF768, SCAI, ZNF358, ANGPTL1, NTNG1, DCAF1, ADIPOR2, GPC5, SHROOM3, CBLL1, IL7, NUDT4B, PRMT6, CNKSR2,
GPR108, DIO2, HARBI1, SMC1B, WNT9A, GTF2F1, COA4, CAMK2N1, ANKLE2, ACSF2, IFIT3, PLEKHH1, TMEM116, FGD3, SEMA6A, TMEM218, EIF1, CAMTA1, PTN, AK9, ABL2, CDV3, DMRTA1, EGR1, MME
